Organism: Homo sapiens
Source: Harmonizome dataset GEO Signatures of Differentially Expressed Genes for Gene Perturbations
Set type: gene perturbation
Association: gene-gene associations by differential expression of gene A following perturbation of gene B
Measurement: gene expression by microarray

Increased expression (216):
ADAT1, SLC24A3, LOC101929694, ATP6AP1L, RRS1, A2M, L3HYPDH, LOC100507560, LOC100505942, ANKRD34A, CHAC2, GNS, GBA2, LRRC8B, CTAG2, ACTL7B, GDPD3, SYTL3, KCNA1, ATP2A1, RFX6, MIR622, FAM222A, LOC349160, HAS1,
L3MBTL4, YRDC, MTRR, TMEM138, ELOVL4, VESTAR, URB2, FOXC2, TECTB, CSTL1, CLEC14A, TAF5, PRL, KRT17P5, FAM89A, FAM85A, ZNF30, EIF4A1, ZCCHC24, RIOK1, CHUK, SCN11A, ZNF486, SLC1A3, GCLM,
LYSMD2, FAM76B, TPK1, MICB, SPATA6L, UTP15, ZNRD2-DT, ATP13A3, AUNIP, TNRC18, SGK3, ABCB5, LOC100505978, PAK1IP1, SHC1P1, APOBEC1, ZNF354A, SPATA42, RBPMS2, LOC102606465, GPAT3, CD4, CXCR1, USP31, SLC25A33,
KRTAP5-2, SUN5, STOML3, LOC100506557, LYAR, INHBE, BTN3A3, LMAN1L, ZNF367, CDC25A, CDR2, LSM10, HSPH1, GNPDA1, LINC01343, CD19, GABRE, LINC00671, MON1A, LOC643623, TAF1A, WDR77, EPDR1, SHISA2, CCDC126,
G3BP1, SAXO6, RPL13, FMN2, FSD1, TOR3A, DUSP2, LRFN5, PCYT1B, KLRK1, CTNNA2, DPP6, TAT, FKBP5, CNDP1, PPFIA2, CMKLR2, LELP1, LINC00466, FCN3, LINC01267, GLIPR1, ATP13A4, LOC286149, ZG16,
LINC00052, PRY, TMEM158, R3HDML, CCND2, SMIM3, LOC102723661, SH3GL1P2, STXBP6, LINC00908, CHKA, LSG1, NDUFAF6, CHODL, ELOVL2, RPP40, LOC100506699, GOLGA6L10, PRPS1, ENTPD7, RRP15, LAMA3, PON2, B4GALT5, NCKAP1,
LINC01144, GJB4, LOC100130331, LOC100268168, MSS51, SPMIP8, HSPBAP1, RFK, STARD13, KDM4D, ZNF662, SLC5A6, LOC102800447, TRPS1, PPM1E, ATAD1, REEP1, AKR1B10, IL20RA, POLR1F, ACR, CMPK2, HMGCS1, ZSCAN20, ADAM7,
PRKCG, NLRP7, KCND3, BCAS1, P2RY6, BLMH, MIR3936HG, NCR3, RGSL1, SPATA4, GPR35, PPIL6, RTN4IP1, ADAD1, MARS2, PPRC1, HMOX1, MARS1, GCH1, PIGW, TGFB2, LRP8, LOC729658, CALML3, S1PR3,
GPR78, CCDC86, FAM217A, PIP4P2, LOC57399, PTPRB, TTC13, ERCC6L2-AS1, GARIN4, LPIN1, PDX1, PNPT1, CORO1A, SLC25A31, CARMIL1, MFHAS1

Decreased expression (260):
ABCB11, ADAMTS5, ADGRG2, ADM, AGPAT5, AK4, ALDOC, ANG, ANGPTL4, ANKRD26P3, ANKZF1, ANXA10, AOX2P, AQP1, ARHGAP26, ARID5A, ARLN, ARMCX2, ARNT, ARRDC4, ARSK, ASB10, ATOH7, ATP11C, ATP2B3,
ATP2C1, ATP6V1B1, ATP7B, ATXN2L, B3GNT4, BAZ2A, BCKDK, BIK, BNIP3, BNIP3L, BUD13, CA9, CAV1, CCL18, CCL28, CCN5, CEACAM8, CEMIP2, CEP57, CHGA, CHRNE, CIART, CKB, COLCA1, COXFA4L2,
CPOX, CSF1, CUL4B, DEFB4A, DHRS13, DMXL1, DNAH1, DNAJB2, DPPA5P4, DPYSL4, DUSP26, EGLN1, EGLN3, EMILIN3, EMP3, ENO2, ENPP5, ERICH1, FAM13A, FAM162A, FANK1, FBXL8, FEZF2, FLJ35700, FOXD1,
FXYD4, GADD45A, GAFA1, GAL3ST1, GAS1, GAS6, GASK1A, GBE1, GIMAP5, GJA1, GJA10, GLRX, GPR146, GUSBP1, GYS1, HCFC1R1, HCG4, HHIPL1, HIF1A, HINT2, HIPK1, HLA-DRB1, HOXA13, HOXD-AS2, HTR1A,
HTR3C, IFI6, IFT70A, IGKV1OR2-108, IKBIP, IL17C, INA, INSIG2, IRF7, ISM2, JAG2, JOSD2, KCNIP4, KCTD11, KCTD12, KIR3DS1, KRT17, KRT24, KRTAP13-1, LAMC3, LAT2, LHFPL1, LIN28A, LINC00459, LINC00621,
LINC00907, LINC01093, LINC01428, LOC100131170, LOC100132249, LOC100506974, LOC101927124, LOC101927348, LOC101927526, LOC101929450, LOC101929765, LOC145945, LOC154761, LOC284632, LOC90834, LOC93622, LOX, LOXL1, LOXL1-AS1, LRP12, LRP4, LY6D, LYLDT1, MAPK10, MARCHF8,
MIR210HG, MKRN3, MLLT3, MMEL1, MPI, MPV17, MUCL3, MXI1, N4BP3, NAP1L3, NAV1, NDUFB1, NDUFB2-AS1, NHERF2, NOL3, NRAV, NSG1, NUDT16L2P, NUS1, NUS1P3, NXF2, OR2H1, PCAT6, PCNX2, PDK1,
PDK4, PDS5A, PFKFB3, PFKFB4, PGM1, PGRMC2, PLEKHA2, PLXNB3, PM20D1, POFUT4, POR, POU5F1B, PPFIA4, PPP1R3E, PRELID2, PROP1, PSMF1, PTPRD, QSOX1, RASA4, RBFOX1, RGN, RGS7, RIMS1, RNASE4,
RNF112, RNF183, RNF208, ROR2, RPIA, RPL11, RTN1, S100A4, SAMD5, SAMTOR, SCNN1B, SEZ6, SFXN3, SH2B2, SLC25A42, SLC29A4, SLC39A2, SLC45A3, SPAG4, SPATA12, SPATA32, SPRY4-IT1, SRD5A1, SRPX, STARD13-AS,
STC1, SYTL2, TCAF2, TET1, TH, THAP8, TMEM139, TMEM242, TMEM45A, TMPRSS12, TMTC2, TRAC, TRIT1, TSKS, TTTY10, TUG1, TXNDC12, UBA1, UBE4A, UBL7, ULK1, UPK1A, VEGFB, VLDLR, WDR54,
WNT1, XAGE2, XCL1, YKT6, YWHAEP7, ZFP42, ZNF154, ZNF395, ZNF404, ZNF613

Gene list: HIF1A_DEPLETION_GDS2760_642_human_Hypoxic MCF-7 breast cancer cells
Study: GDS2760
Link: http://www.ncbi.nlm.nih.gov/geo/query/acc.cgi?acc=GDS2760
